CRCGN015_MCF10A_48H:M14
Homo sapiens, Harmonizome dataset Carcinogenome Chemical Perturbation Carcinogenicity Signatures

1,2-dichloroethane 32.27 um perturbation at 48 h in MCF10A (Carcinogenome)

Set type: small molecule perturbation
Association: gene-small molecule perturbation associations by differential expression of gene following small molecule perturbation
Measurement: gene expression by L1000 assay

Increased expression (12):
PPARG, RELB, ZW10, WIF1, NFKB1, NOL3, RNF103-CHMP3, DNTTIP2, TCTA, GPN3, CNRIP1, ZCCHC8

Decreased expression (22):
- PSMD10 (proteasome 26S subunit, non-ATPase 10)
- PPP2R5E (protein phosphatase 2 regulatory subunit B'epsilon)
- S100A8 (S100 calcium binding protein A8)
- TM9SF3 (transmembrane 9 superfamily member 3)
- CBR1 (carbonyl reductase 1)
- NFKBIA (NFKB inhibitor alpha)
- FAH (fumarylacetoacetate hydrolase)
- IGFBP7 (insulin like growth factor binding protein 7)
- MAFF (MAF bZIP transcription factor F)
- ATG4A (autophagy related 4A cysteine peptidase)
- SPSB1 (splA/ryanodine receptor domain and SOCS box containing 1)
- APOA2 (apolipoprotein A2)
- CDPF1 (cysteine rich DPF motif domain containing 1)
- GATA6 (GATA binding protein 6)
- PLK2 (polo like kinase 2)
- UTRN (utrophin)
- SLAMF7 (SLAM family member 7)
- CDCP1 (CUB domain containing protein 1)
- PSMD2 (proteasome 26S subunit ubiquitin receptor, non-ATPase 2)
- PXDC1 (PX domain containing 1)
- UGT2B15 (UDP glucuronosyltransferase family 2 member B15)
- VIM (vimentin)
